# Azilsartan

Organism: Homo sapiens
Source: Harmonizome dataset DeepCoverMOA Drug Mechanisms of Action
Set type: drug perturbation
Association: gene-small molecule associations by differential expression of gene following small molecule perturbation
Measurement: protein expression by mass spectrometry

High expression (97):
- COL11A1 (collagen type XI alpha 1 chain)
- SPC24 (SPC24 component of NDC80 kinetochore complex)
- DUOX1 (dual oxidase 1)
- EXO1 (exonuclease 1)
- CCNF (cyclin F)
- TIPE1 (TNF alpha induced protein 8 like 1)
- COA4 (cytochrome c oxidase assembly factor 4 homolog)
- MPHOSPH9 (M-phase phosphoprotein 9)
- RRM2 (ribonucleotide reductase regulatory subunit M2)
- ERVMER34-1 (endogenous retrovirus group MER34 member 1, envelope)
- TTLL4 (tubulin tyrosine ligase like 4)
- DES (desmin)
- RPL37 (ribosomal protein L37)
- MED29 (mediator complex subunit 29)
- SCARA3 (scavenger receptor class A member 3)
- TIMM8B (translocase of inner mitochondrial membrane 8 homolog B)
- TOX2 (TOX high mobility group box family member 2)
- ZNF664 (zinc finger protein 664)
- PPTC7 (protein phosphatase targeting COQ7)
- CDCA7 (cell division cycle associated 7)
- CDC25B (cell division cycle 25B)
- KATNBL1 (katanin regulatory subunit B1 like 1)
- PCLAF (PCNA clamp associated factor)
- CTNNAL1 (catenin alpha like 1)
- ZMYND19 (zinc finger MYND-type containing 19)
- RAD51AP1 (RAD51 associated protein 1)
- DTNA (dystrobrevin alpha)
- ATG4D (autophagy related 4D cysteine peptidase)
- RMI2 (RecQ mediated genome instability 2)
- IVNS1ABP (influenza virus NS1A binding protein)
- ZNF567 (zinc finger protein 567)
- FOXO1 (forkhead box O1)
- PTMA (prothymosin alpha)
- TWSG1 (twisted gastrulation BMP signaling modulator 1)
- TRAK2 (trafficking kinesin protein 2)
- H3C1 (H3 clustered histone 1)
- DIAPH3 (diaphanous related formin 3)
- ESCO2 (establishment of sister chromatid cohesion N-acetyltransferase 2)
- RARG (retinoic acid receptor gamma)
- MUTYH (mutY DNA glycosylase)
- FBXO5 (F-box protein 5)
- LSM10 (LSM10, U7 small nuclear RNA associated)
- SSNA1 (SS nuclear autoantigen 1)
- INAVA (innate immunity activator)
- NFE2L3 (NFE2 like bZIP transcription factor 3)
- SYDE1 (synapse defective Rho GTPase activating protein 1)
- FURIN (furin, paired basic amino acid cleaving enzyme)
- KMT5A (lysine methyltransferase 5A)
- NTN1 (netrin 1)
- ZNF587 (zinc finger protein 587)
- PXMP4 (peroxisomal membrane protein 4)
- ZNF136 (zinc finger protein 136)
- OBI1 (ORC ubiquitin ligase 1)
- ZNF267 (zinc finger protein 267)
- GPATCH3 (G-patch domain containing 3)
- C9orf40 (chromosome 9 open reading frame 40)
- TIMM9 (translocase of inner mitochondrial membrane 9)
- MXRA7 (matrix remodeling associated 7)
- HELLS (helicase, lymphoid specific)
- BRIP1 (BRCA1 interacting DNA helicase 1)
- SYTL3 (synaptotagmin like 3)
- OTUB2 (OTU deubiquitinase, ubiquitin aldehyde binding 2)
- CCDC77 (coiled-coil domain containing 77)
- KIF1B (kinesin family member 1B)
- WDR90 (WD repeat domain 90)
- DPY30 (dpy-30 histone methyltransferase complex regulatory subunit)
- CENPM (centromere protein M)
- SPC25 (SPC25 component of NDC80 kinetochore complex)
- TPGS2 (tubulin polyglutamylase complex subunit 2)
- EVL (Enah/Vasp-like)
- UBE2R2 (ubiquitin conjugating enzyme E2 R2)
- NFE2L1 (NFE2 like bZIP transcription factor 1)
- SIK2 (salt inducible kinase 2)
- CDC26 (cell division cycle 26)
- DONSON (DNA replication fork stabilization factor DONSON)
- TSTD2 (thiosulfate sulfurtransferase like domain containing 2)
- HAUS4 (HAUS augmin like complex subunit 4)
- RNF8 (ring finger protein 8)
- PEMT (phosphatidylethanolamine N-methyltransferase)
- ESYT2 (extended synaptotagmin 2)
- GINS4 (GINS complex subunit 4)
- KIAA0586 (KIAA0586)
- CIZ1 (CDKN1A interacting zinc finger protein 1)
- VASN (vasorin)
- NDC80 (NDC80 kinetochore complex component)
- ATAD5 (ATPase family AAA domain containing 5)
- CDCA7L (cell division cycle associated 7 like)
- BRCA1 (BRCA1 DNA repair associated)
- HAUS1 (HAUS augmin like complex subunit 1)
- HNRNPA1 (heterogeneous nuclear ribonucleoprotein A1)
- RPLP1 (ribosomal protein lateral stalk subunit P1)
- MRFAP1 (Morf4 family associated protein 1)
- RPL26 (ribosomal protein L26)
- BORA (BORA aurora kinase A activator)
- RAC3 (Rac family small GTPase 3)
- ZNF689 (zinc finger protein 689)
- HSBP1 (heat shock factor binding protein 1)

Low expression (100):
CDKN1A, ELOVL6, NGFR, TP53, RAB24, FGFBP1, SCNN1A, RNF7, MAGEF1, PLEKHG1, ITGB1, C18orf32, PRG4, TSKU, CBR1, HSH2D, SAP30L, PHLDA3, RABAC1, HID1, TACSTD2, NRBF2, LRP10, TNFRSF10B, APOE,
RNF115, ALG14, CLSTN3, FN1, NR4A1, UBTD1, MSMO1, ZBTB38, GSTA1, F10, FDFT1, IQCE, F2, HMOX1, GSTM4, ATE1, ROBO3, CPEB2, EPN3, ADGRG1, TIMP3, HBA1, AGPAT4, TDG, F5,
FAN1, SLC27A3, KDM5B, HIF1A, FRRS1, LRIG2, VTN, UGDH, GGT1, GDF15, ZNF865, SLC38A9, FAT1, CYB561, SYTL2, PFKFB4, CCNG1, NIN, LANCL3, HSD17B7, YIF1A, YAF2, SUCO, ZMAT3, SYVN1,
ENDOV, MYDGF, NMRK1, RCBTB1, CLN3, DCBLD1, CILP2, TNFRSF10D, ZNF525, HMGCR, DEDD, PFKFB1, ABCB11, NCOA4, TTC31, DMTF1, PRMT2, DDR1, MDM2, AMACR, LTBR, KDM4B, CYP4F11, LYSMD1, IREB2

Link: https://pubchem.ncbi.nlm.nih.gov/compound/135415867
